Gene list: LJP005 MCF10A 24H-pelitinib-0.37
Species: Homo sapiens
Database: Enrichr library LINCS L1000 Chem Pert
Set type: genes differentially expressed after treatment with a drug or compound
Resource: https://clue.io/

Up-regulated or higher (144):
- NEAT1 (nuclear paraspeckle assembly transcript 1)
- GOLGB1 (golgin B1)
- RARRES1 (retinoic acid receptor responder 1)
- TMT1A (thiol methyltransferase 1A)
- NIBAN1 (niban apoptosis regulator 1)
- WDR45 (WD repeat domain 45)
- TSC22D3 (TSC22 domain family member 3)
- DCN (decorin)
- NUPR1 (nuclear protein 1, transcriptional regulator)
- OLR1 (oxidized low density lipoprotein receptor 1)
- PHGDH (phosphoglycerate dehydrogenase)
- EFHC1 (EF-hand domain containing 1)
- FMO2 (flavin containing dimethylaniline monoxygenase 2)
- DIAPH2 (diaphanous related formin 2)
- IDO1 (indoleamine 2,3-dioxygenase 1)
- CDK19 (cyclin dependent kinase 19)
- AKR1C1 (aldo-keto reductase family 1 member C1)
- IFITM1 (interferon induced transmembrane protein 1)
- KRT19 (keratin 19)
- BCL6 (BCL6 transcription repressor)
- CFD (complement factor D)
- CST1 (cystatin SN)
- PAN2 (poly(A) specific ribonuclease subunit PAN2)
- TNFAIP2 (TNF alpha induced protein 2)
- C3 (complement C3)
- GFPT2 (glutamine--fructose-6-phosphate transaminase 2)
- EGFL6 (EGF like domain multiple 6)
- PPL (periplakin)
- TRIM29 (tripartite motif containing 29)
- PROM1 (prominin 1)
- SCPEP1 (serine carboxypeptidase 1)
- SULT1A1 (sulfotransferase family 1A member 1)
- SLCO2A1 (solute carrier organic anion transporter family member 2A1)
- RASSF2 (Ras association domain family member 2)
- PLAAT4 (phospholipase A and acyltransferase 4)
- GLUL (glutamate-ammonia ligase)
- BLNK (B cell linker)
- ALDH3A1 (aldehyde dehydrogenase 3 family member A1)
- TNS1 (tensin 1)
- OGT (O-linked N-acetylglucosamine (GlcNAc) transferase)
- KRT4 (keratin 4)
- PLCB1 (phospholipase C beta 1)
- STC1 (stanniocalcin 1)
- KLHL24 (kelch like family member 24)
- RARRES2 (retinoic acid receptor responder 2)
- PYCR1 (pyrroline-5-carboxylate reductase 1)
- ASPN (asporin)
- MME (membrane metalloendopeptidase)
- ABHD4 (abhydrolase domain containing 4, N-acyl phospholipase B)
- RPL31 (ribosomal protein L31)
- CALCOCO1 (calcium binding and coiled-coil domain 1)
- SYNE2 (spectrin repeat containing nuclear envelope protein 2)
- BCAS3 (BCAS3 microtubule associated cell migration factor)
- MAN1A1 (mannosidase alpha class 1A member 1)
- CAPN1 (calpain 1)
- C1QB (complement C1q B chain)
- SELENBP1 (selenium binding protein 1)
- YPEL5 (yippee like 5)
- DNASE2 (deoxyribonuclease 2, lysosomal)
- RAB25 (RAB25, member RAS oncogene family)
- CA12 (carbonic anhydrase 12)
- TRIM16 (tripartite motif containing 16)
- SYBU (syntabulin)
- AOPEP (aminopeptidase O (putative))
- ACTG2 (actin gamma 2, smooth muscle)
- AKR1C2 (aldo-keto reductase family 1 member C2)
- R3HDM4 (R3H domain containing 4)
- ATM (ATM serine/threonine kinase)
- GAA (alpha glucosidase)
- DDR1 (discoidin domain receptor tyrosine kinase 1)
- C1orf54 (chromosome 1 open reading frame 54)
- KRT8 (keratin 8)
- HMOX1 (heme oxygenase 1)
- DHRS3 (dehydrogenase/reductase 3)
- IL1B (interleukin 1 beta)
- AKR1B10 (aldo-keto reductase family 1 member B10)
- P4HTM (prolyl 4-hydroxylase, transmembrane)
- TSKU (tsukushi, small leucine rich proteoglycan)
- VWA5A (von Willebrand factor A domain containing 5A)
- PDCD4 (programmed cell death 4)
- EFEMP2 (EGF-like fibulin extracellular matrix protein 2)
- LCN2 (lipocalin 2)
- STS (steroid sulfatase)
- CBS (cystathionine beta-synthase)
- DEFB1 (defensin beta 1)
- HSPB8 (heat shock protein family B (small) member 8)
- RBP4 (retinol binding protein 4)
- SCNN1A (sodium channel epithelial 1 subunit alpha)
- RCN1 (reticulocalbin 1)
- ID1 (inhibitor of DNA binding 1)
- SOD2 (superoxide dismutase 2)
- PLPP2 (phospholipid phosphatase 2)
- KYNU (kynureninase)
- GUSBP3 (GUSB pseudogene 3)
- XIST (X inactive specific transcript)
- MAP1B (microtubule associated protein 1B)
- BLVRB (biliverdin reductase B)
- H2BC5 (H2B clustered histone 5)
- PIK3C2B (phosphatidylinositol-4-phosphate 3-kinase catalytic subunit type 2 beta)
- CFB (complement factor B)
- OPLAH (5-oxoprolinase, ATP-hydrolysing)
- MUC1 (mucin 1, cell surface associated)
- NMRK1 (nicotinamide riboside kinase 1)
- STK38L (serine/threonine kinase 38 like)
- MARCHF2 (membrane associated ring-CH-type finger 2)
- PRKX (protein kinase cAMP-dependent X-linked catalytic subunit)
- COBLL1 (cordon-bleu WH2 repeat protein like 1)
- TRIM22 (tripartite motif containing 22)
- SLC7A7 (solute carrier family 7 member 7)
- GPX2 (glutathione peroxidase 2)
- ATF3 (activating transcription factor 3)
- GPNMB (glycoprotein nmb)
- NR3C1 (nuclear receptor subfamily 3 group C member 1)
- CCPG1 (cell cycle progression 1)
- TMPRSS3 (transmembrane serine protease 3)
- GSN (gelsolin)
- PAK6 (p21 (RAC1) activated kinase 6)
- SULF1 (sulfatase 1)
- CRYAB (crystallin alpha B)
- APOD (apolipoprotein D)
- GOLGA8A (golgin A8 family member A)
- RETREG1 (reticulophagy regulator 1)
- GATA3 (GATA binding protein 3)
- COXFA4L2 (cytochrome c oxidase hypoxia associated subunit FA4L2)
- MAOA (monoamine oxidase A)
- VPS13B (vacuolar protein sorting 13 homolog B)
- ZNF652 (zinc finger protein 652)
- H2AC6 (H2A clustered histone 6)
- CYBB (cytochrome b-245 beta chain)
- CTSD (cathepsin D)
- EXPH5 (exophilin 5)
- SERPINF1 (serpin family F member 1)
- NOTCH3 (notch receptor 3)
- NEBL (nebulette)
- SLC6A8 (solute carrier family 6 member 8)
- PTN (pleiotrophin)
- FCGBP (Fc gamma binding protein)
- IFI27 (interferon alpha inducible protein 27)
- FBLN1 (fibulin 1)
- TRPS1 (transcriptional repressor GATA binding 1)
- LOX (lysyl oxidase)
- EFNA1 (ephrin A1)
- NPIPB3 (nuclear pore complex interacting protein family member B3)
- MXRA5 (matrix remodeling associated 5)

Down-regulated or lower (118):
ABCE1, ALDH1A3, ANP32E, ANXA3, ASF1B, ATAD2, AURKA, BIRC5, BZW1, CCN1, CCNA2, CCND1, CCNF, CDC20, CDC25A, CDC6, CDCA3, CDCA4, CDK1, CDKN3, CENPA, CENPU, CEP55, CHEK2, CIT,
CKS2, CSE1L, CXCL1, DCK, DLGAP5, DNAJC9, DTL, DUSP4, DUSP6, EFHD2, EIF4E, EREG, EZH2, FANCG, FEN1, FOSL1, FOXM1, GINS1, GINS2, GTSE1, H4C3, HJURP, HMGA2, HSP90AA1, HSPA8,
HSPD1, IL13RA2, ITGB5, KIF18B, KIF20A, LBR, LIG1, MAD2L1, MCM10, MCM2, MCM3, MCM4, MCM5, MCM6, MELK, MYBL2, NAV3, NCAPG, NEFH, NETO2, NOLC1, NPY, PBK, PCNA, PHLDA1,
PHLDA2, PLAT, PLK1, PNP, POLE2, PRC1, PRSS2, PRSS3, RANBP1, RFC3, RFC5, RPS4Y1, RRM1, RRM2, SCGB1D2, SEPTIN11, SERPINE2, SLC20A1, SMC4, SNRPB, STMN1, SUV39H1, SYNCRIP, TACC3, THBS1,
TMEM97, TMPO, TNC, TOP2A, TPX2, TRIP13, TUBA4A, TUBB, TUBB3, TUBB4B, TUBB6, TYMS, UBE2C, UBE2S, UGCG, VRK1, YKT6, ZWINT
